# Dependent adenosylmethionine metabolism abundant methylation, PMC5655833 (Table3)

Organism: Homo sapiens
Source: Enrichr library Table Mining of CRISPR Studies
Set type: hits from tables of published CRISPR screens

Genes (10):
- MTHFD1L (methylenetetrahydrofolate dehydrogenase (NADP+ dependent) 1 like)
- SPR (sepiapterin reductase)
- UGP2 (UDP-glucose pyrophosphorylase 2)
- GAMT (guanidinoacetate N-methyltransferase)
- ACOT7 (acyl-CoA thioesterase 7)
- ACADVL (acyl-CoA dehydrogenase very long chain)
- MAOA (monoamine oxidase A)
- SRM (spermidine synthase)
- LSS (lanosterol synthase)
- AACS (acetoacetyl-CoA synthetase)

Study: PMC5655833
